# Budesonide_SNU-1

Organism: Homo sapiens
Source: Harmonizome dataset Tahoe Therapeutics Tahoe 100M Perturbation Atlas
Set type: drug perturbation
Association: gene-drug perturbation associations by differential expression of gene following drug perturbation
Measurement: gene expression by RNA-seq

Budesonide perturbation in SNU-1 cell line (Tahoe Therapeutics)

Increased expression (100):
- PDE4B (phosphodiesterase 4B)
- RBMS3 (RNA binding motif single stranded interacting protein 3)
- FLNB (filamin B)
- GAPDH (glyceraldehyde-3-phosphate dehydrogenase)
- B3GALT1 (beta-1,3-galactosyltransferase 1)
- PDE4D (phosphodiesterase 4D)
- FOXP1 (forkhead box P1)
- VCL (vinculin)
- NPAS2 (neuronal PAS domain protein 2)
- AHNAK (AHNAK nucleoprotein)
- NBEA (neurobeachin)
- GLI2 (GLI family zinc finger 2)
- EGFR (epidermal growth factor receptor)
- PYGB (glycogen phosphorylase B)
- GLI3 (GLI family zinc finger 3)
- TJP1 (tight junction protein 1)
- CACNB4 (calcium voltage-gated channel auxiliary subunit beta 4)
- GSE1 (Gse1 coiled-coil protein)
- LPP (LIM domain containing preferred translocation partner in lipoma)
- EFNA5 (ephrin A5)
- INPP4B (inositol polyphosphate-4-phosphatase type II B)
- AGAP1 (ArfGAP with GTPase domain, ankyrin repeat and PH domain 1)
- IMMP2L (inner mitochondrial membrane peptidase subunit 2)
- DLG1 (discs large MAGUK scaffold protein 1)
- PRELID2 (PRELI domain containing 2)
- SMYD3 (SET and MYND domain containing 3)
- TTC28 (tetratricopeptide repeat domain 28)
- MKI67 (marker of proliferation Ki-67)
- BMP2K (BMP2 inducible kinase)
- HDAC9 (histone deacetylase 9)
- SRRM2 (serine/arginine repetitive matrix 2)
- ENOX1 (ecto-NOX disulfide-thiol exchanger 1)
- GCNT1 (glucosaminyl (N-acetyl) transferase 1)
- NFIA (nuclear factor I A)
- SOX6 (SRY-box transcription factor 6)
- CPED1 (cadherin like and PC-esterase domain containing 1)
- DUSP4 (dual specificity phosphatase 4)
- SBF2 (SET binding factor 2)
- PLXNA1 (plexin A1)
- NAV2 (neuron navigator 2)
- PDGFC (platelet derived growth factor C)
- ZMYND8 (zinc finger MYND-type containing 8)
- LOXL3 (lysyl oxidase like 3)
- TMSB10 (thymosin beta 10)
- LENG8 (leukocyte receptor cluster member 8)
- FBLN2 (fibulin 2)
- MYO5C (myosin VC)
- UNC13A (unc-13 homolog A)
- MT2A (metallothionein 2A)
- POTEF (POTE ankyrin domain family member F)
- PRUNE2 (prune homolog 2 with BCH domain)
- RPL23 (ribosomal protein L23)
- CTIF (cap binding complex dependent translation initiation factor)
- PTPRG (protein tyrosine phosphatase receptor type G)
- TBC1D22A (TBC1 domain family member 22A)
- ZMIZ1 (zinc finger MIZ-type containing 1)
- HJURP (Holliday junction recognition protein)
- AMOTL2 (angiomotin like 2)
- SAMD4A (sterile alpha motif domain containing 4A)
- HSPB1 (heat shock protein family B (small) member 1)
- WSB1 (WD repeat and SOCS box containing 1)
- EXOC4 (exocyst complex component 4)
- ZEB1 (zinc finger E-box binding homeobox 1)
- TGFBR3 (transforming growth factor beta receptor 3)
- TRERF1 (transcriptional regulating factor 1)
- PTTG1IP (PTTG1 interacting protein)
- PTMA (prothymosin alpha)
- CAMKMT (calmodulin-lysine N-methyltransferase)
- PRG2 (proteoglycan 2, pro eosinophil major basic protein)
- CRPPA (CDP-L-ribitol pyrophosphorylase A)
- CTBP2 (C-terminal binding protein 2)
- EVI5 (ecotropic viral integration site 5)
- PLCE1 (phospholipase C epsilon 1)
- SEMA3A (semaphorin 3A)
- BCOR (BCL6 corepressor)
- HSP90B1 (heat shock protein 90 beta family member 1)
- FAM13A (family with sequence similarity 13 member A)
- ARID1A (AT-rich interaction domain 1A)
- RPL34 (ribosomal protein L34)
- FLNA (filamin A)
- RPS16 (ribosomal protein S16)
- RPS20 (ribosomal protein S20)
- RPL37A (ribosomal protein L37a)
- FHAD1 (forkhead associated phosphopeptide binding domain 1)
- ATP9B (ATPase phospholipid transporting 9B)
- GALNT5 (polypeptide N-acetylgalactosaminyltransferase 5)
- XKR6 (XK related 6)
- PDE7B (phosphodiesterase 7B)
- HDLBP (high density lipoprotein binding protein)
- RBFOX2 (RNA binding fox-1 homolog 2)
- GBE1 (1,4-alpha-glucan branching enzyme 1)
- PFN1 (profilin 1)
- SLC1A3 (solute carrier family 1 member 3)
- TSC22D1 (TSC22 domain family member 1)
- CUX1 (cut like homeobox 1)
- EBNA1BP2 (EBNA1 binding protein 2)
- ERC1 (ELKS/RAB6-interacting/CAST family member 1)
- GNPDA1 (glucosamine-6-phosphate deaminase 1)
- FNIP1 (folliculin interacting protein 1)
- PPM1B (protein phosphatase, Mg2+/Mn2+ dependent 1B)

Decreased expression (100):
- ITGB1 (integrin subunit beta 1)
- SCD (stearoyl-CoA desaturase)
- NAMPT (nicotinamide phosphoribosyltransferase)
- HSP90AA1 (heat shock protein 90 alpha family class A member 1)
- B2M (beta-2-microglobulin)
- QKI (QKI, KH domain containing RNA binding)
- CCNL1 (cyclin L1)
- KMT2E (lysine methyltransferase 2E (inactive))
- TXNRD1 (thioredoxin reductase 1)
- ECT2 (epithelial cell transforming 2)
- HSPA5 (heat shock protein family A (Hsp70) member 5)
- TMSB4X (thymosin beta 4 X-linked)
- FXR1 (FMR1 autosomal homolog 1)
- ERO1A (endoplasmic reticulum oxidoreductase 1 alpha)
- S100A6 (S100 calcium binding protein A6)
- WAC (WW domain containing adaptor with coiled-coil)
- GARS1 (glycyl-tRNA synthetase 1)
- PDIA3 (protein disulfide isomerase family A member 3)
- RNF145 (ring finger protein 145)
- HSPA9 (heat shock protein family A (Hsp70) member 9)
- NUP58 (nucleoporin 58)
- MATR3 (matrin 3)
- ADAM9 (ADAM metallopeptidase domain 9)
- ZFAND3 (zinc finger AN1-type containing 3)
- HSPD1 (heat shock protein family D (Hsp60) member 1)
- EML4 (EMAP like 4)
- RTN4 (reticulon 4)
- CNOT6L (CCR4-NOT transcription complex subunit 6 like)
- SF3B1 (splicing factor 3b subunit 1)
- FBXO11 (F-box protein 11)
- CRY1 (cryptochrome circadian regulator 1)
- PABPC1 (poly(A) binding protein cytoplasmic 1)
- RBM39 (RNA binding motif protein 39)
- SLMAP (sarcolemma associated protein)
- RHEB (Ras homolog, mTORC1 binding)
- WDR43 (WD repeat domain 43)
- TFG (trafficking from ER to golgi regulator)
- CHD1 (chromodomain helicase DNA binding protein 1)
- RBPJ (recombination signal binding protein for immunoglobulin kappa J region)
- PNISR (PNN interacting serine and arginine rich protein)
- IARS1 (isoleucyl-tRNA synthetase 1)
- NPM1 (nucleophosmin 1)
- GPBP1 (GC-rich promoter binding protein 1)
- UBE2D3 (ubiquitin conjugating enzyme E2 D3)
- KDM3A (lysine demethylase 3A)
- SCAF11 (SR-related CTD associated factor 11)
- TMEM41B (transmembrane protein 41B)
- HMGA1 (high mobility group AT-hook 1)
- SQSTM1 (sequestosome 1)
- NIPBL (NIPBL cohesin loading factor)
- PCBP2 (poly(rC) binding protein 2)
- ZNF644 (zinc finger protein 644)
- BRWD1 (bromodomain and WD repeat domain containing 1)
- ZFP36L1 (ZFP36 like 1 zinc finger CCCH-type)
- PTBP2 (polypyrimidine tract binding protein 2)
- SMCHD1 (structural maintenance of chromosomes flexible hinge domain containing 1)
- RLF (RLF zinc finger)
- EIF4A2 (eukaryotic translation initiation factor 4A2)
- MKLN1 (muskelin 1)
- COPB1 (coat protein complex I subunit beta 1)
- COG5 (component of oligomeric golgi complex 5)
- PSMD14 (proteasome 26S subunit, non-ATPase 14)
- MON2 (MON2 regulator of endosome-to-Golgi trafficking)
- PDIA6 (protein disulfide isomerase family A member 6)
- DDIT4 (DNA damage inducible transcript 4)
- ZNF207 (zinc finger protein 207)
- RPL7 (ribosomal protein L7)
- LMAN1 (lectin, mannose binding 1)
- ARIH1 (ariadne RBR E3 ubiquitin protein ligase 1)
- UBC (ubiquitin C)
- EIF3E (eukaryotic translation initiation factor 3 subunit E)
- RAD23B (RAD23 nucleotide excision repair protein B)
- ZBTB10 (zinc finger and BTB domain containing 10)
- NF1 (neurofibromin 1)
- FTL (ferritin light chain)
- KLHL24 (kelch like family member 24)
- CTNNB1 (catenin beta 1)
- YTHDC1 (YTH N6-methyladenosine RNA binding protein C1)
- ASXL1 (ASXL transcriptional regulator 1)
- PPP2R2A (protein phosphatase 2 regulatory subunit Balpha)
- LRRFIP2 (LRR binding FLII interacting protein 2)
- CDC73 (cell division cycle 73)
- GOLGA4 (golgin A4)
- RYBP (RING1 and YY1 binding protein)
- SPRED2 (sprouty related EVH1 domain containing 2)
- CLIC4 (CLIC family member 4)
- EIF1 (eukaryotic translation initiation factor 1)
- SMARCA5 (SNF2 related chromatin remodeling ATPase 5)
- RHOA (ras homolog family member A)
- COPA (coat protein complex I subunit alpha)
- PTK2 (protein tyrosine kinase 2)
- ARL5B (ARF like GTPase 5B)
- MARCHF7 (membrane associated ring-CH-type finger 7)
- RNMT (RNA guanine-7 methyltransferase)
- NCOR1 (nuclear receptor corepressor 1)
- PKM (pyruvate kinase M1/2)
- TRA2A (transformer 2 alpha homolog)
- FN1 (fibronectin 1)
- VDAC1 (voltage dependent anion channel 1)
- RPS19 (ribosomal protein S19)
